Gene set: LJP006 LNCAP 24H-ZSTK-474-0.12
Species: Homo sapiens
Database: Enrichr library LINCS L1000 Chem Pert
Set type: genes differentially expressed after treatment with a drug or compound
Resource: https://clue.io/

Up-regulated or higher (63):
KLK2 GOLM1 BIK LGALS3BP CNDP2 THBS3 KLK3 CHI3L1 ATMIN KCNN2 GOLGA8A TUSC3 ABCC5 DNAJC12 ZBTB10 MYO6 NPIPB3 BCAM LXN PLEKHB1 MBOAT2 H2BC5 KCNMA1 ARID4B CTSH
KCNN4 CFB ABCC4 SYNJ2 CPE SPATA20 TARBP1 TPP1 CYB561 ZC2HC1A TRAF5 ERBB3 PCMTD2 SEMA3C IRS2 IDS ZNF217 TM4SF1 ACSL3 RSRP1 GOLGA8B ACP3 COLEC12 ZMIZ1 SFTPA2
EID1 SAT1 PDLIM5 PTGS2 OBSL1 LGALS8 BEX3 C6orf62 MLPH MX2 RPL31 IFITM1 COQ8A

Down-regulated or lower (156):
ADM, AKR1B10, AKR1C3, ALDH1A1, ANGPT1, ANP32E, APOBEC3B, AQP3, ASF1B, ASNS, ASPM, ATAD2, BIRC5, BUB1, CA2, CCNA2, CCNB2, CCNE2, CDC20, CDC25A, CDC25B, CDC45, CDC6, CDCA4, CDK1,
CDK2, CDKN3, CENPA, CENPE, CENPF, CENPU, CEP55, CHEK2, CKS1B, CKS2, CSRP2, CSTA, DBF4, DCK, DDIT4, DEFB1, DEPDC1, DKK1, DLGAP5, DTL, E2F2, EBP, EIF4EBP1, ERAP2, EXO1,
EZH2, FANCI, FEN1, FOXM1, GAD1, GINS1, GINS2, GNG11, GTSE1, H2AX, H4C3, HJURP, HMGB2, HMMR, HOXC10, IGHM, IL7R, KCNJ16, KIF11, KIF14, KIF15, KIF18B, KIF20A, KIF4A, LIG1,
LMNB1, LMNB2, LMO4, LOC100505650, LTF, MAD2L1, MALL, MARS1, MCM10, MCM3, MCM5, MCM6, MCM7, MELK, MKI67, MYBL2, NCAPG, NCAPG2, NDC80, NEIL3, NEK2, NEMP1, NQO1, NT5DC2, NUDT1,
NUSAP1, OIP5, PBK, PCLAF, PDZK1, PHGDH, PLK1, PLK4, POLE2, PPP1R3C, PRC1, PRIM1, PSAT1, PTP4A1, PTTG1, RACGAP1, RBBP8, RFC2, RFC3, RFC5, RNASEH2A, RRM1, RRM2, S100P, SERPINA1,
SHCBP1, SLC1A4, SLPI, SMC2, SMC4, SPAG5, SPC25, SPTBN1, STAT1, STC2, STMN1, SUV39H1, TACC3, TIMELESS, TK1, TM4SF4, TMPO, TOP2A, TPX2, TRIP13, TSPAN13, TYMS, UBE2C, UBE2S, VAV3,
VRK1, WASHC4, YKT6, YWHAH, ZWILCH, ZWINT
